Organism: Homo sapiens
Source: Enrichr library LINCS L1000 Chem Pert Consensus Sigs
Set type: genes differentially expressed after treatment with a drug or compound
Resource: https://maayanlab.cloud/sigcom-lincs/#/Download

Up-regulated or higher (245):
SATB2, FOXG1, GSTO1, PTX3, ITGB3BP, PLA2G4C, BCHE, CLDN8, HSD17B8, CSGALNACT1, COL11A1, CYCS, PFN2, HLA-DMB, CCDC86, FABP1, DYRK4, AADAC, UXT, PLGRKT, INHBA, MAGEA6, PRSS21, MAGEA3, CENPU,
MRPL58, ANOS1, LY6E, MRPL15, MRPL19, BACE2, STEAP1, SKAP2, MYH11, HSPA2, TNFRSF17, ZNF573, RPS4Y1, TMX2, MS4A4A, TM6SF1, SEH1L, AIMP2, DDX3Y, RBM6, CKS2, MIS18BP1, COX7A1, RPA3, AQP4,
CTSS, COXFA4, MRPS30, PCNA, C3, ECM2, FXYD5, TDO2, CHST1, ST18, RANBP6, F13B, GUCY1A1, CRIP2, GGH, EIF2S3, ASS1, MRPS16, VSIG4, CFH, BTG3, NPY, NPAS2, PTGER4, SCAF4,
HSD17B2, MAP7, C1QB, GNAS, UGT2B17, KIF14, NID2, TM4SF4, PTGIS, VPS51, MYBPC1, SLC26A3, IGF1, CAMK2N1, OTC, NRIP1, TPH1, UGT2B4, WDR74, COMP, RNASE1, ZBTB10, TIMM8B, SORBS3, IGFBP4,
C9, RPP40, WT1, TMEM100, C1R, ZG16, PDLIM3, IGFBP1, CEP57, FJX1, SLC39A4, SPRY1, UBQLN2, CD163, SPARCL1, AK4, DEPTOR, AKR1C4, CYTL1, IRS2, SNAI2, CCNB1, SPON1, CLCA1, SLIRP,
ACSM3, CPS1, TSLIG3A, GPX1, PLPP1, PLA2G2A, HMG20B, FTH1, GAS6, SAT1, PDE1A, CNOT7, MACROD1, ADORA3, HSD11B1, NTRK2, NHP2, SLCO2B1, DNAJA3, ITM2A, SLCO1B1, EIF1AY, COMMD3, GPAA1, KRT20,
SRPX, CYBA, CYC1, TXNDC9, NARS2, UPK3B, CA2, ZMAT3, VCAM1, C1S, LAPTM4B, PCK1, COL8A1, PUF60, CDKN3, ALOX5, DIMT1, IGFBP5, HPGDS, CYBB, SLC39A14, NNMT, HSD17B6, IL6R, KRT7,
IER5, SCRG1, ADH1B, CYP4F3, JMJD6, PTTG1, BAD, SLC35F2, GFAP, INSM1, SRSF5, CDC45, DOK5, MRPL57, MAK16, LTBP3, SEC61G, PCSK1, TUBGCP3, HOMER1, CCNF, CXCL8, CHMP4A, LECT2, GINS1,
MT1X, NUDT11, TIPRL, MT1F, ATP5PD, TRMT112, COX5B, GNA11, TMEM223, CP, COQ8A, MT1E, DDX21, HMMR, PTPRD, CCND2, KCNS3, NCALD, FAM162A, GALNT7, PNO1, TPD52, LXN, MRPS2, MT1M,
UBE3C, AKR1B10, GPX2, UGT2B15, KDM5D, TPRKB, C1QTNF3, CXADR, LIPG, C7, DNAJC24, MS4A12, CHODL, TSPAN7, POU4F1, SNRPG, SLC1A3, ABCC4, NRN1, A2M

Down-regulated or lower (246):
ABCD3, ABLIM1, ADAM10, ADGRL2, AIDA, AKAP12, ALCAM, ALDH1A1, ALDH2, ALDH3A2, ANPEP, ANXA2, ANXA9, AOPEP, ARG2, ARHGEF10L, ARHGEF3, ARID1A, ATXN1, ATXN10, AZGP1, BAG3, BCL6, BCR, BPIFA1,
BSPRY, BTG2, CALCA, CARD10, CBLB, CCL2, CCL20, CCL5, CCN1, CCN2, CD8A, CDC50A, CDKN1B, CDS1, CEACAM6, CEMIP, CES1, CETN2, CHD8, CHRDL1, CHST11, CHST15, CHSY1, CITED2, CLTC,
COL9A2, COL9A3, CORO1C, COXFA4L2, CPB1, CPE, CRABP2, CRELD2, CRYBG1, CST3, CSTA, CTSG, CTSW, CX3CL1, CYP1B1, DACH1, DCPH1, DKK1, DMBT1, DNAJB6, DNMBP, DPYSL2, DSTN, DUOX1, ECHDC3,
EFHD2, ENOPH1, EPHA2, ERBB4, ESR1, F3, FHL1, FLG, FLNA, FLRT3, FSD1, FZD2, GAL3ST1, GALNT6, GATM, GEM, GNLY, GPER1, GZMB, HACD3, HBEGF, HERC1, HOOK2, HOXB2, HOXC6,
HSPB8, IDH2, IGFBP6, IL1RN, IMPA2, INAVA, INPP5F, IRAK1, JAK1, KCTD5, KDM6A, KLK11, KRT1, KRT14, LCP1, LGALS1, LGALS2, LPAR6, LRP10, LTB, LTBP1, LY6D, LZTS3, MAGEF1, MAOB,
MAPK1, MEIS1, MEIS2, MFAP1, MICAL1, MICALL1, MOAP1, MSMB, MYBL1, NAV2, NBEAL2, NEFM, NID1, NKG7, NOD2, NPTN, NSDHL, OLFML2A, PACSIN2, PAFAH1B1, PDZK1IP1, PEG10, PGAM1, PGC, PGGHG,
PHLDA1, PLCB1, PLEKHA1, PLIN3, PLXNB2, PPM1H, PRF1, PRKAR2B, PRSS12, PRSS8, PRUNE2, PSMD2, PTPRE, RAB11FIP1, RAB13, RAB4A, RASGRP1, RASSF4, RBM47, RCBTB2, REC8, REG1A, RGCC, RGS13, RIMS3,
RIN2, RND1, RNF167, RNF19B, RPS6KA2, RRBP1, S100A7, SC5D, SCAND1, SEC24D, SELE, SEMA4A, SEMA4D, SERPINA5, SERPINB2, SERPINB3, SERPINB4, SERTAD2, SFRP1, SGMS1, SHB, SHTN1, SLC22A4, SLC25A46, SLC2A3,
SLC36A1, SLC38A1, SLC39A6, SLC6A14, SMPDL3A, SNX7, SPATS2L, SPOCK1, SPRR1A, SPRR1B, STON1, STRN3, STS, TACC2, TACSTD2, TARP, TBC1D9, TBL1X, TCAF1, TCN1, TES, TIMP3, TIPARP, TLR4, TMC5,
TMEM14A, TMEM45A, TNFRSF21, TNFSF10, TNKS2, TNS1, TOP1, TPPP3, TREM1, TRIB3, TUBB2A, TUBB2B, TUBB6, TYMP, VCAN, VNN1, WFDC2, WLS, ZFP36L1, ZNF185, ZNF423

Set: Propantheline
